RENBP
Homo sapiens, CM4AI KOLF21J CRISPRi Gene Perturbation Atlas, Harmonizome

Up-regulated genes (236):
EPO TSPAN8 IHO1 PHF19 PDE6A PRND DNAJB7 CLRN1 YJU2 ZMYND19 OTP OR56B4 ATP6V1F ASAH2 CLIP4 LOC124903372 PCDH8 PASK BNIP2 STING1 ANKRD63 PTGER3 SMCO4 ISLR2 OR8D4
LRRC46 CAPS DUSP3 CCN5 HUS1 CD226 TEX55 TMPRSS4 GCM1 MYH13 HES7 ZNF428 GPR151 OR6C74 ST7 ADIPOQ ZNF662 LASP1 KLHL1 CD86 PCDHGB1 DNAJC5B NAMPT FOXC2 CDX1
CEACAM16 LGR6 MNS1 DHX32 SMIM45 SDR9C7 NCOA1 ARHGAP9 MEOX1 FBXL8 DBH MAPK11 TEKT2 PCDHGB3 ECE1 OXER1 NTN3 PRSS51 GH1 DDN PDCL2 CSF1R CD80 SHROOM1 ACKR5
GNAT3 ZFTA CCDC152 CUBN CACNA1S NXPH1 VAX2 USP39 IGLL1 GCN1 PHF11 ABCA8 SPRED2 MAGEB1 WFS1 KCNS2 C4BPA HUS1B GPBAR1 LGALS12 BTBD19 STARD6 SMIM28 GSTT4 CYP4F8
TTC24 CD276 GPR4 EXOC3L4 TK1 NEUROD2 ACE2 SLC39A4 ATOH8 RFX6 KRT23 DBT XPNPEP2 NAA11 GFOD2 CPHXL PTPRC PRDM1 BEST3 OR14A2 OLAH ARID3C OR8H1 TPTE TBX1
ERICH4 CEACAM20 FOXG1 MON1A CLSTN3 CXorf65 ESYT3 GCM2 CIROZ IFNK CYP21A2 CLCN2 SCML4 WNT11 CETP PRDM12 CASP4 OLFM4 MBOAT4 SGPP2 GPR22 DUSP29 CTSS CSTA ZACN
USP47 DRICH1 SPINK4 MPO CHST5 NAIP LSM6 SLC9A2 RASGRP1 OR1I1 FAM90A12 SIGLEC9 SYNE3 LRG1 ABCA13 FAM76B SMCO3 NFIX LDLRAD1 HTRA4 CPA2 EPHB3 PRDM7 PHKG2 THTPA
CDH19 GPR179 PLGLB2 DEFB109B B9D2 SH3TC1 BBS10 KCNC3 HORMAD1 PHGR1 ARMCX5-GPRASP2 CBFB MEIOSIN SAMD7 BTBD16 SLC26A1 VTN MYH14 ANXA10 DLK2 FLRT2 BTK LARP1B KCNT1 CIMIP6
SERPINC1 OR52H1 ST18 RNF222 EPG5 OSTN ADGB ATP13A5 IL19 KCNE1 CSNK2A3 GRM4 ADAM20 TMEM242 TCHH ARL13A ZNF2 SHROOM2 WNT7B PRSS41 PAX7 NT5C1B CNGA4 HHLA2 CFI
DRC1 OR9Q1 FAF1 PTTG2 ACAP2 GRXCR1 GSK3A TOPAZ1 ZC3H11B ZNF467 P2RX6
